Gene set: tanespimycin-5215
Species: Homo sapiens
Database: Harmonizome dataset CMAP Signatures of Differentially Expressed Genes for Small Molecules
Set type: small molecule perturbation
Association: gene-small molecule associations by differential expression of gene following small molecule perturbation
Measurement: gene expression by microarray

Increased expression (100):
- ABHD3 (abhydrolase domain containing 3, phospholipase)
- ABHD4 (abhydrolase domain containing 4, N-acyl phospholipase B)
- ADCY7 (adenylate cyclase 7)
- ADM (adrenomedullin)
- ATXN1 (ataxin 1)
- BAG2 (BAG cochaperone 2)
- BIN1 (bridging integrator 1)
- BLZF1 (basic leucine zipper nuclear factor 1)
- BMP4 (bone morphogenetic protein 4)
- BRF2 (BRF2 general transcription factor IIIB subunit)
- BST2 (bone marrow stromal cell antigen 2)
- CA4 (carbonic anhydrase 4)
- CASP7 (caspase 7)
- CCDC81 (coiled-coil domain containing 81)
- CCNG2 (cyclin G2)
- CHORDC1 (cysteine and histidine rich domain containing 1)
- CRY2 (cryptochrome circadian regulator 2)
- CSRP2 (cysteine and glycine rich protein 2)
- DDIT4 (DNA damage inducible transcript 4)
- DHRS2 (dehydrogenase/reductase 2)
- DIDO1 (death inducer-obliterator 1)
- DIO2 (iodothyronine deiodinase 2)
- DIP2C (DIP2 acetate--CoA ligase C (putative))
- DNAJA1 (DnaJ heat shock protein family (Hsp40) member A1)
- DNAJB1 (DnaJ heat shock protein family (Hsp40) member B1)
- DNAJB4 (DnaJ heat shock protein family (Hsp40) member B4)
- DNAJB5 (DnaJ heat shock protein family (Hsp40) member B5)
- DOCK10 (dedicator of cytokinesis 10)
- EDRF1 (erythroid differentiation regulatory factor 1)
- FASTKD2 (FASTK mitochondrial RNA regulator 2)
- FGFR2 (fibroblast growth factor receptor 2)
- GLYR1 (glyoxylate reductase 1 homolog)
- GTF3C3 (general transcription factor IIIC subunit 3)
- HERPUD1 (homocysteine inducible ER protein with ubiquitin like domain 1)
- HIKESHI (heat shock protein nuclear import factor hikeshi)
- HSF2 (heat shock transcription factor 2)
- HSPA1A (heat shock protein family A (Hsp70) member 1A)
- HSPA4L (heat shock protein family A (Hsp70) member 4 like)
- HSPA6 (heat shock protein family A (Hsp70) member 6)
- HSPH1 (heat shock protein family H (Hsp110) member 1)
- ICA1 (islet cell autoantigen 1)
- IRS2 (insulin receptor substrate 2)
- ISG20 (interferon stimulated exonuclease gene 20)
- JAG1 (jagged canonical Notch ligand 1)
- KLK6 (kallikrein related peptidase 6)
- KRT16 (keratin 16)
- MBNL2 (muscleblind like splicing regulator 2)
- ME1 (malic enzyme 1)
- MICB (MHC class I polypeptide-related sequence B)
- MKNK2 (MAPK interacting serine/threonine kinase 2)
- MLLT11 (MLLT11 transcription factor 7 cofactor)
- NAP1L2 (nucleosome assembly protein 1 like 2)
- NBL1 (NBL1, DAN family BMP antagonist)
- NF1 (neurofibromin 1)
- NLRX1 (NLR family member X1)
- NPC1 (NPC intracellular cholesterol transporter 1)
- NPR3 (natriuretic peptide receptor 3)
- NUPR1 (nuclear protein 1, transcriptional regulator)
- OSBPL1A (oxysterol binding protein like 1A)
- OSGIN1 (oxidative stress induced growth inhibitor 1)
- P4HA2 (prolyl 4-hydroxylase subunit alpha 2)
- PGF (placental growth factor)
- PLCD1 (phospholipase C delta 1)
- PPID (peptidylprolyl isomerase D)
- PPP4R3B (protein phosphatase 4 regulatory subunit 3B)
- RABGGTB (Rab geranylgeranyltransferase subunit beta)
- RAI2 (retinoic acid induced 2)
- RCAN1 (regulator of calcineurin 1)
- RFPL2 (ret finger protein like 2)
- RFPL3 (ret finger protein like 3)
- RGS2 (regulator of G protein signaling 2)
- RNASE4 (ribonuclease A family member 4)
- RRN3P1 (RRN3 pseudogene 1)
- SEC24D (SEC24 homolog D, COPII component)
- SERPINH1 (serpin family H member 1)
- SGK1 (serum/glucocorticoid regulated kinase 1)
- SH3BGR (SH3 domain binding glutamate rich protein)
- SH3GL3 (SH3 domain containing GRB2 like 3, endophilin A3)
- SLC5A3 (solute carrier family 5 member 3)
- SLC7A11 (solute carrier family 7 member 11)
- SNAP23 (synaptosome associated protein 23)
- SRCAP (Snf2 related CREBBP activator protein)
- SRSF5 (serine and arginine rich splicing factor 5)
- ST3GAL5 (ST3 beta-galactoside alpha-2,3-sialyltransferase 5)
- STIP1 (stress induced phosphoprotein 1)
- STYK1 (STY kinase 1)
- TES (testin LIM domain protein)
- TNFSF9 (TNF superfamily member 9)
- TRIM2 (tripartite motif containing 2)
- TUBA3C (tubulin alpha 3c)
- ULBP2 (UL16 binding protein 2)
- VLDLR (very low density lipoprotein receptor)
- YY2 (YY2 transcription factor)
- ZEB1 (zinc finger E-box binding homeobox 1)
- ZFP37 (ZFP37 zinc finger protein)
- ZNF10 (zinc finger protein 10)
- ZNF165 (zinc finger protein 165)
- ZNF227 (zinc finger protein 227)
- ZNF235 (zinc finger protein 235)
- ZNF329 (zinc finger protein 329)

Decreased expression (98):
ACKR3 ANKRD36B ANKZF1 AOPEP ATF3 B4GALT2 BCL11B CBX7 CCDC88C CDR2L CFAP44 CHPF CISH CLCN2 CLDN9 COA7 CUL9 DDX31 DEAF1 DFFB DHRS11 DUSP8 DVL1 DZANK1 EGR3
EPN3 ERCC4 ESRP2 EVPL GPR19 H2AC14 HOXC10 HOXC13 HS1BP3 ID1 IER2 IL17RB JUNB KCNF1 KLF10 KLF7 LAMA3 LDAF1 LIN7B LINC00115 LRFN4 LYPD1 MBNL3 MICALL2 MID1IP1
MNX1 MTCL1 MYC NALF2 NFKBIA NUP42 NXT1 OSGEPL1 PACSIN3 PARD6A PCF11 PMS1 POLR1G PRKCD RBM14 RGS16 RHPN1-AS1 RIBC2 RPAP1 RPGR RRP1 RRS1 SCO2 SIRT6 SIX1
SLC12A9 SLC16A10 SLC68A1 SMAD7 SNAPC4 SOWAHC SPATA2L SPHK1 SPIDR SPRY2 SYTL2 TAB1 TAP1 TMEM120B TRAPPC12 ULK1 XRCC2 ZNF205 ZNF446 ZNF580 ZNF669 ZNF692 ZXDC
